# Cell-essential genes in KATO III

Organism: Homo sapiens
Source: BioGRID ORCS
Library: Human CRISPR Library v.1.1 (CRISPRn, knockout, Cas9)
Format: Pool, negative selection
Genes scored: 17995
Analysis: BAGEL
Hit criterion: Score.1 (Bayes Factor) > 0.0
Study: Behan FM (2019), PMID 30971826

Genes with a Scaled Bayesian Factor (BF) greater than 0 were identified as fitness genes (hits) for this cell line in this CRISPR screen. The modified BAGEL analysis computed gene-level BFs by the sgRNAs by averaging them instead of summing them. A 5% FDR threshold was used.

Hits (978):
RPL7, DTL, ERH, RPL31, RPL12, RPL36, NUTF2, LSM3, RPS15, PSMC3, RPL32, ATP6V0C, LRR1, POLR2D, ATP6V0D1, EIF2B2, RPS8, RPL27A, SPC24, ABCE1, QARS1, RPL8, RPL7A, HSPA8, RPS23,
RPL6, CKAP5, NDUFC2-KCTD14, PSMA1, SRP54, CSNK1A1, SNRPD1, RPS19, SPC25, RPS12, RPSA, YJU2, NSF, COPB2, KIF11, POLR2C, RPS21, RPL30, GRB2, SF3B5, PCNA, CCND1, RAD51, RPL23, PKMYT1,
SRSF3, LCE1E, LSM2, RPS3, YRDC, GSPT1, RPS20, PPIL4, XAB2, WDR33, VCP, UBL5, UBA52, THOC2, TBC1D3F, SNRPG, SNRPF, SNRPE, SNRPD3, SNRPA1, SMU1, SF3B3, SF3B6, SARS1, RPS4X,
RPS29, RPS28, RPS18, RPS15A, RPL5, RPL37A, RPL34, RPL21, RPL18A, RPL17, RPL15, RGPD6, RAN, PSMB3, PSMA6, PSMA3, PRPF38A, POLR2B, POLR2A, PLK1, PHF5A, SNU13, MAT2A, HMGCS1, H2BC7,
FGFR2, FAM86B1, CTNNB1, COPB1, CDK1, CDC27, BCL2L2-PABPN1, PSMA2, PUF60, SF3A3, GTF2B, PPWD1, RPA1, RPL11, NCBP2, RPL26, PHB2, SUPT6H, HNRNPK, H2BC15, ELL, PSMD6, ATP6V1B2, RPLP0, SF1,
CLP1, SRSF2, HSPA9, PSMC4, EEF2, RPL13, PSMB2, PSMB6, RPL3, RPS16, PSMB4, SRSF1, POLR2G, SCD, EIF3A, EIF1AX, RPS13, RPS11, ISCU, RPS7, TICRR, PSMA5, RRM1, CRNKL1, SEC61A1,
POLD1, NUF2, SRSF7, INTS11, EEF1A1, PRPF31, SNW1, SNAP23, INTS6, PTPN11, RPS27A, CWC22, POLR3B, PRPF4, UPF1, CDT1, RPL13A, EIF3F, DARS1, ATP6V1A, CCT8, U2AF1, PSMD11, EIF4A3, CDC7,
PRPF19, PSMB5, USP17L5, ATP2A2, LSM7, PSMC6, LSM5, MFAP1, RBM39, SNRNP200, TSG101, RPL10A, ECD, RPS2, ARF4, DDB1, DNM2, KIF18A, CCT3, POLR1F, EIF3B, PAFAH1B1, RUVBL2, H2AC14, VPS28,
POLR2L, EIF2B5, AQR, STXBP3, DHX9, RPS14, POLR2F, MED6, EIF3I, BUD31, CSE1L, CD46, CHMP2A, DDX39B, EIF4E, POLR1B, MED28, RBM14, ATP6V1C1, NEDD1, CDC16, SAP30BP, PSMA4, SLU7, RPL36A,
NAPA, AURKB, PRELID1, SCFD1, RBM25, SUPT16H, MED14, MYC, HAUS3, RPS25, RPL19, MAD2L1, CTDP1, SDE2, RBMX, SSU72, LSM4, BRF2, RPS5, HAUS1, RPA3, COPE, SNRPB, TONSL, GMPS,
POLR3A, ANAPC1, SMC1A, ZNG1C, ACTR10, GTF2E2, PSMC5, KPNB1, CHAF1B, SMC3, CHAF1A, TUT1, PABPN1, DHX15, FBXO5, PHB1, BIRC5, NIFK, TCP1, HINFP, CHEK1, RACK1, RSL1D1, SRP19, KARS1,
COPA, H2BC3, PSMC2, STX18, PRPF8, FECH, SGO1, DYNC1I2, SF3B4, PSMB7, DTYMK, DHFR, TARS1, ATP6V0E1, TRAPPC8, MED11, CCNK, ALG1L1P, CNOT3, MCM6, MCM7, PSMD14, ATP6V1E1, CARS1, RRM2,
MED31, GPN1, TXNL4A, RPS9, NARS1, APC, EIF2B4, GTPBP4, CTR9, CCT6A, RPL18, NEDD8, RSL24D1, MAK16, RAD21, VCX2, NPIPA5, SKP1, PDCD7, PHAX, PRAMEF6, POLR2K, HAUS6, EIF3CL, NSL1,
SMG6, VCY, WDR70, RTF2, LCE1A, PSMB1, PPP1R15B, HMGCR, WDR43, IARS1, CCT2, PSMA7, SNRPD2, DDX18, NRDE2, SS18L2, 729574, SBDS, PPIL2, RIOK1, RBX1, VARS1, CDC20, CPSF3, CENPE,
RPL14, TINF2, NOP58, USP39, METAP1, NUP155, GBF1, MED30, ATP1A1, ERCC3, DUT, SF3A1, CDC23, TSR2, EIF1, SOX9, RAD51C, EPRS1, BRF1, SEC13, FARSB, DDX47, ETF1, H3C13, SEH1L,
PRELID3B, SF3A2, MED20, COPZ1, RBM22, IGBP1, RPL4, KIN, CENPK, TMED10, KRTAP5-10, CDC45, CDK2, GINS1, NSA2, CLTC, H2BC9, LARS1, LTO1, RPLP2, EIF2S1, NAPG, DDX21, MCM3AP, NUP133,
MED27, DDX54, ORC6, TAF10, DYNC1H1, SNRNP70, TFRC, PSMD12, NDC80, SPDL1, SMC4, MIS12, H2AC16, YARS1, RPS24, NRF1, LUC7L3, RPA2, MAU2, NAA15, RRN3, SEC61G, PRPF40A, EXT1, CDK9,
PSMD2, HAUS4, UPF2, KRTAP5-11, KAT8, RPL37, AHCYL1, POLE2, POLR2E, KCMF1, H2BC4, CCT7, CDC73, PSMD13, ATP6V1D, USPL1, EIF5, RPAP1, MCM2, CCT5, SUPT5H, NCBP1, FAM32A, FCF1, POMP,
SSX4, MED4, DHDDS, MVK, TUBA1C, EIF2S3, RPL7L1, CACTIN, POLR3F, RPS6, RPL27, RUVBL1, STX4, INTS4, DHX16, XRCC6, SART3, CDC37, YAP1, ANAPC2, MDN1, SACM1L, DHFR2, CENATAC, EIF3C,
NUP85, ATP6V1G1, EFTUD2, PSMD3, PDPK1, HEATR1, SF3B2, SDAD1, UBR4, HCFC1, CDK11A, SCAP, PRC1, CDC6, GGTLC2, MZT1, H2AC15, COPS2, RHEB, SYF2, KRTAP5-6, BRD4, NVL, PGD, EIF3D,
CENPW, MTREX, UTP15, ID2, RANGAP1, POLE, RPL23A, CDC5L, RPL35, NRBP1, NAA38, LSM6, KIF23, TRAPPC3, NUP160, CPSF4, SKIC8, CENPN, ANAPC5, BYSL, CIAO3, AKIRIN2, AAMP, SMG5, MARS1,
RPL38, TUBA1B, GTF2E1, SNRNP25, SLC35B1, TMA7, CSTF3, SAP18, PTBP1, PYROXD1, ADSS2, EIF3M, MAD2L2, ALYREF, PLK4, RIOK2, GNG5, PSMD1, GOLGA6A, DHX37, RAMAC, ZRSR2, POLR2I, POLR1A, YAE1,
NFYB, KRT86, KRR1, RBM17, UGT1A5, ANAPC4, PPIE, U2SURP, MTBP, HAUS7, U2AF2, DDX56, HAUS8, INTS2, ICE1, FAU, KRTAP5-1, AFG3L2, AHCTF1, PSG3, MED7, H2AC19, CPSF2, RBBP6, WDR82,
VCX, DENR, LDHA, DHX8, PRAMEF11, PRIM1, ATP6V1H, RRP1, C12orf75, SOS1, RAB10, SMC2, WTAP, CENPC, UBB, AP1G1, MMS22L, BCL2L1, SNRNP35, TAF12, RPL35A, PPIA, WDR75, TRIM49, MEPCE,
HNRNPL, POLR2H, SMARCA5, CCNA2, PKN2, RRP15, CNOT1, SMG1, PRPF38B, RPF2, MED12, RBM8A, EFL1, IK, YBX1, SFPQ, CEP192, ISCA2, TTC1, PLRG1, ACTR2, MASTL, EEF1B2, UTP11, GTF2H1,
KRTAP4-11, THOC1, GTF3A, TUT7, HNRNPC, ARCN1, TRIM49D1, RNGTT, RPAP2, TARDBP, DMXL1, BIRC6, PSMC1, TOP2A, RPLP1, SIGLEC11, ESPL1, KRAS, TUBGCP3, ARHGEF5, NKAP, ELOC, ERVW-1, ALDOA, BPTF,
AP2S1, PPP4C, POTEI, ADSL, TOPBP1, ISG20L2, TPX2, FARSA, PMPCB, IMP3, UBE2H, NFS1, PLA2G10, PHGR1, UFD1, EIF2S2, PNN, TBL3, LCE1F, ARL2, PPP1R10, XRCC5, SLC9B1, RABGGTB, KDM5C,
NMD3, GARS1, SMARCE1, BANF1, SGF29, AK6, COP1, GTF2F2, NDUFB3, UTP6, ABCF1, NDUFB9, TRRAP, SPDYE1, PWP2, DDX3X, IQCB1, PRPF18, ZNF431, GRPEL1, YTHDC1, PRPF6, NAMPT, ANKLE2, DGCR8,
RPL22, PNO1, DCTN6, SNAPC4, TXNL4B, MED29, WDR36, H2BC6, RCL1, NAA50, ZNF207, NOP16, HARS1, TAF6, RNF113A, ZNF492, PCID2, NUDT21, THOC3, AP2M1, COMMD3, SKA1, H2AC17, NUP93, RNPS1,
TPT1, TTK, MTOR, INTS7, TRMT112, SSX2, RBMXL1, TM2D2, ZNG1A, GOSR2, CCNYL1, GTF2IRD2B, SRCAP, ZNF486, CLNS1A, SLC12A7, IFNA4, ALG11, DDX46, EIF3E, GABPA, H2AC18, IFITM3, PPIAL4G, NAT10,
MRPL34, THOC7, UBE2V1, MPHOSPH10, CENPM, FAM91A1, MED21, RACGAP1, POM121C, RINT1, PSMD7, SCGB1C1, RPP40, RARS1, BAK1, NIP7, RPE, RWDD4, MED10, COX17, FSAF1, POTEM, POLA1, TNPO3, HSPE1,
CDC123, SYMPK, EIF2B3, TRPM7, CYTH1, SEL1L, SNRNP27, EIF1AD, SOX2, RALBP1, POLA2, TUBGCP2, NUP35, CHERP, GTF2A2, HEPN1, TRIM64B, SLBP, SPRTN, HLA-B, ZNF705G, ARIH1, RNPC3, HSPA5, CLINT1,
CHP1, ISCA1, COPS4, CDCA5, ULBP2, RMP64, UROD, GNL3, WDR3, BORA, PGAM4, DSCR4, EXOSC3, SUZ12, UBTF, LGALS9, TADA2B, THAP1, SDHC, SUGT1, H2AC20, NUS1, KANSL2, TAS2R10, ZCCHC9,
PIK3CA, GNL2, TRAPPC11, TUBGCP4, CRAMP1, CHD4, ACTG1, DROSHA, ZNF98, RPF1, LTV1, PDAP1, SPANXN4, NUP88, TTC27, DYNLRB1, PAM16, RABGGTA, ATP5MF, METTL14, DSN1, TRAIP, SENP6, ZC3H8, SMC6,
IFNA1, H3-4, SSX5, ACIN1, TUBG1, MCM10, BNIP1, DONSON, H3C14, KLF5, KRTAP4-2, KRTAP19-6, NACA, SELENOK, ERCC2, SNAPIN, SSB, PRR13, GTF2F1, CST4, ZMAT2, THAP5, CDC26, RGPD1, MED22,
RAB11A, YIPF5, GPN3, CD3D, NDUFA11, ARMC7, TIMM13, BTF3, MAGEA2, DIMT1, BUD23, TOMM40, MGAT4A, NDC1, MED23, EGR2, KIF4A, RRS1, SSX1, NCAPH, POLR3K, ZNF85, ATP5PB, SART1, PPP1R8,
H2BC18, ZNF830, THOC5, CMC2, TCOF1, ACTL6A, VDAC1, NUP62, DDX42, NIPBL, TFDP1, DDX10, SUPT20H, BRIX1, NFE2L3, H2BC11, EXT2, CTCF, WDR12, H2BC13, UXS1, ANAPC10, CTAGE9, HUWE1, UBE2M,
CDK6, H2AC6, KRTAP5-3, POGLUT2, NOL10, ANAPC11, CPSF1, AP1S2, ORC1, MCM5, PSMD4, SVBP, MRTO4, WARS1, SUPV3L1, ILF2, MAGED4, PDRG1, RRP12, DPH3, DBR1, RAB28, DKC1, TRNT1, RBBP8,
PDE7A, TRMT11, F9, EEF2KMT, PPP1CA, UBE2C, KNL1, POLR3E, ARPP19, PPP1R7, TAF5L, BCAS2, AKR1B15, SCARF1, INCENP, PMPCA, CCDC59, TUBG2, MAX, RPS10, MAGED4B, MCM3, DEFB103A, SUGP1, MAP2K4,
TMEM183A, GTF2A1, RTF1

Cells: KATO III (Cancer Cell Line)
Setup: Timecourse, 14 Days
Phenotype: cell proliferation
